Set: Doxepin-147 mg/kg in CMC-Rat-Heart-1d
Species: Rattus norvegicus
Database: Enrichr library DrugMatrix
Set type: genes differentially expressed in rat or human cells and tissues after a compound
Resource: https://ntp.niehs.nih.gov/drugmatrix/

Up-regulated or higher (261):
Abcb6, Acaa2, Acad8, Acadl, Acadm, Acadvl, Adamtsl4, Adora3, Agrn, Alas1, Alpk3, Amfr, Ankrd10, Ankrd9, Anp32e, Ap2m1, Arhgap21, Asb8, Asxl1, Atp1b1, Atp2b1, Atp5f1a, Banf1, Bckdhb, Bhlhe41,
Bpnt1, Bri3, Brox, C13h1orf115, C17h6orf62-ps1, C1qbp, Capn15, Cav1, Ccdc141, Ccdc80, Ccng1, Cdv3l1, Cep85, Chchd3, Cisd1, Cisd3, Clk4, Clpx, Col6a1, Cox5a, Cox6a2, Cox7b, Cpd, Cpt1b, Crat,
Cryab, Dab2ip, Dapk1, Ddc, Ddit4l, Dennd2b, Derl1, Dhrs11, Dlat, Dlc1, Dock9, Dram2, Dsp, Ece1, Egln1, Ehd1, Eif5b-ps1, Emc10, Enpep, Etfb, Faap24, Fabp4, Fam120a, Fam76a, Fcgrt,
Fibp, Foxa3, Fth1, G3bp2, Glod5, Glul, Gnb1, Gpc1, Gpcpd1, Gstp1, H1f0, Hadhb, Hand1, Herpud1, Hip1, Hmga2, Hmgn3, Hnrnpm, Hopx, Hp1bp3, Hrc, Hrg, Htra3, Ifngr1, Inha,
Inhbe, Ints13, Ip6k1, Irf2bpl, Irf9, Isg20l1, Itga7, Itm2c, Ivd, Ivns1abp, Jade1, Jam2, Jup, Kat2b, Kcna2, Klc1, Klc4, Klf9, Pnp, Kmt2b, Ldb3, LOC100125365, LOC120101643, Luc7l2, Lzts2,
Man1c1, Man2c1, Marchf6, Mat2b, Mavs, Mdh2, Mfn1, Mknk1, Mmrn2, Mphosph8, Mrfap1, Mrpl28, Mrps9, Msl1, Msl2, Mtus1, Mybpc3, Myh9, Mypn, Ncoa1, Ndel1, Ndufa5, Ndufb11, Ndufb8, Ndufs2,
Nedd4, Nexn, Nlgn2, Nme2, Nnt, Nptxr, Ola1, Ostf1, Pcca, Pdia3, Pecr, Pgp, Phldb1, Pitpnb, Pklr, Plat, Plcg1, Pld2, Plec, Pmpca, Pnpla2, Poglut3, Polr3a, Popdc2, Ppfibp1,
Ppp1cb, Ppp1r18, Ppp4r3a, Prodh1, Prph, Psmc2, Psmd12, Psme4, Ptgds, Ptp4a3, Ptpa, Pts, Pyroxd2, Rab11a, Rab11fip5, Ramp2, Rbbp6, Rbm39, Rbpms2, Rere, Retsat, Rexo4, RGD1561181, Rhot1, Rmnd5a,
Rnpep, Rps19, Rps3a, Rtn1, Samm50, Sbk1, Scn4a, Scn7a, Sdcbp, Selenbp1, Serf2, Sertad2, Sesn1, Sh3bgr, Shank3, Slc38a2, Slco2b1, Slu7, Smpd1, Snx33, Sorbs1, Sparc, Sparcl1, Spop, Sptbn1,
Srsf11, Stk10, Suclg1, Tacr1, Tcf4, Tcp11l2, Tgoln2, Tie1, Tle5, Tln1, Tmed9, Tmem14c, Tmem41a, Tmem50a, Tmem65, Tns1, Tpt1, Trak1, Trak2, Trim35, Tspan12, Ttn, Ttyh3, Ubr5, Ufsp2,
Urod, Use1, Usp14, Vdac2, Vdac3, Wdr13, Ypel3, Zcchc7, Zeb1, Zfp219, Zfp36l2

Down-regulated or lower (339):
Abhd8, Abi1, Abra, Acot13, Acsl1, Acta1, Actr10, Acyp1, Adi1, Akr1a1, Alas2, Amhr2, Anapc11, Anapc5, Apln, Apoo, Araf, Arf4, Arf5, Arid2, Asic3, Atp5f1c, Atp5f1d, Atp5mc1, Atp5mc2,
Atp5mc3, Atp5pb, Atp5po, Atp6v1c1, Baat, Bgn, Bmal1, Bola3, Bsg, Btbd1, Btf3, Bud31, Card19, Casq2, Cav3, Cavin1, Cavin3, Ccn2, Ccn3, Ccnd2, Cd36, Cd48, Cd63, Cd74, Cdc42,
Cfl1, Chmp6, Chpt1, Churc1, Ciao2b, Cidea, Ckm, Clu, Cnn1, Coa5, Copb2, Cops9, Copz1, Cox7a2l, Cs, Csde1, Csrp1, Csrp3, Cstb, Ctbp1, Ctnnal1, Cxxc5, Cyb5b, Cycs, Cyp51,
Ddx27, Decr1, Depp1, Dnaja2, Dnpep, Dohh, Dstn, Dus1l, Dynll1, Echs1, Eci3, Eef1b2, Eef1g, Eef2, Efnb3, Egln3, Ehd4, Eif5, Eln, Emc6, Esd, Fads3, Fam111a, Fam162a, Fam98a,
Fblim1, Fbln5, Fbxo6, Fgl2, Fhl2, Fitm1, Flna, G0s2, Gbe1, Ghdc, Got2, Grpel1, Gsta2, Gtf2h5, Guk1, Gyg1, Habp4, Hacd1, Hadh, Hcfc1r1, Hhatl, Hibadh, Hikeshi, Hk1, Hmgn1,
Hsbp1, Hspa5, Hspb3, Hspb7, Hspb8, Hspe1, Ibsp, Idh3a, Igfbp3, Inpp5a, Iqsec2, Itga8, Itgb1bp2, Kank1, Katnbl1, Kdelr1, Kgd4, Lage3, Lamtor2, Lamtor4, Ldha, Ldhal1, Ldhb, Lias, Lmcd1,
Lmod2, LOC690109, Loxl1, Ltap1, Ltbp4, Macrod1, Maf1, Manf, Mcrip2, Mfge8, Mgp, Mpc1, Mrpl11, Mrpl16, Mrpl17, Mrpl27, Mrpl3, Mrpl41, Mrpl45, Mrpl53, Mrpl9, Mrps14, Mrps16, Mrps18b, Mrps23,
Mrps25, Mrps5, Mrps7, Msrb1, Mtx2, Myl3, Nap1l4, Napa, Ndfip1, Ndufa3, Ndufb10, Ndufb5, Ndufs7, Ndufv2, Nfib, Nifk, Nme1, Npm1, Nrep, Nsa2, Nudt4, Obscn, Osbpl9, Oxa1l, P4hb,
Pabir1, Pacc1, Pacsin3, Palm2akap2, Park7, Pcbp1, Pccb, Pdk1, Pdk4, Pdlim3, Penk, Pfdn5, Pfkm, Pgap6, Pgk1, Phb2, Phlda1, Pkdcc, Plaa, Plekhb2, Pln, Plpp3, Plpp7, Pmp22, Pmvk,
Pola2, Postn, Ppa1, Ppif, Ppm1b, Ppp2ca, Ppp2r1b, Prdx1, Psma1, Psma4, Psma6, Psmd3, Psmd6, Ptgis, Ptgr2, Rab11b, Rab5if, Rack1, Rangrf, Rarres2, Rbis, Rcan2, RGD1563521, RGD1565157, Rhoc,
Rnf10, Rnf114, Rnf7, Rock2, Rpl10a, Rpl12, Rpl23, Rpl32, Rpl6, Rps10, Rps11, Rps15, Rps20, Rps5, Rps8, Rpsa, Rrad, RT1-Da, Rtl8a, Rwdd4, S100a4, Sccpdh, Scoc, Sdhd, Selenof,
Serpini2, Sert1, Sf3b2, Shmt2, Sirt5, Slc25a20, Sln, Smad5, Smyd2, Snrpb, Snw1, Spink8, Ssr2, Stard7, Sub1, Sypl1, Tagln, Tagln2, Tbca, Tceal8, Tceal9, Tfrc, Timm13, Timm17a, Timm21,
Timm23, Timm8a1, Tln2, Tmcc2, Tmem126a, Tmem147, Tmod1, Tmpo, Tnfrsf12a, Tnni3, Tpm1, Tpm2, Tpm4, Tppp3, Trappc5, Trim28, Trir, Trpc4ap, Tsc22d1, Tsc22d4, Tspan3, Tuba1b, Tubb4b, Txn1, Ube2l3,
Ubqln1, Ubxn6, Ugp2, Uqcc1, Uqcrc2, Uqcrh, Usp5, Uxt, Vamp4, Wdr1, Wdr18, Wdr83os, Wipf1, Ybx3
